Silenced gene: TMEM191C
Species: Homo sapiens
Database: CM4AI KOLF21J CRISPRi Gene Perturbation Atlas, Harmonizome

Up-regulated genes (275):
A1CF ABCA4 ABCB11 ACAN ACRBP ACSL6 ADAD1 ADAM21 ADCY4 ADRA2A ALOX15 AMER2 ANGPT2 ANKRD30B ANKRD33 ANKRD63 ANXA1 ANXA9 AOC1 APC APOA5 APOL1 AQP4 ARHGAP15 ARHGEF39
ASB4 ASCL3 ATP5PB BEAN1 BOLL C18orf63 C1QL2 C1QL3 C1QTNF9B C22orf31 CA4 CA5A CABP7 CARD18 CATSPERZ CCDC163 CCDC38 CCL15 CCR7 CD300A CD33 CD6 CD80 CDC34 CDC40
CEACAM8 CEND1 CEP295NL CFAP206 CFHR4 CHD1L CIMAP1D CLDN23 CLDND1 CLEC2A CLEC4A CLIP4 CLN3 CLSTN2 COLEC10 CORO1A CRYGN CRYZL2P-SEC16B CYB561D1 CYCS CYP26C1 DBH DCAF12 DCLK2 DDX53
DGAT2L6 DNAH12 DNAJC22 DUSP9 DUXB DYDC1 EARS2 ENOPH1 ENTPD3 ERLIN2 FADS6 FAM43A FAM9B FCRL5 FCRLB FHIP1B FOLR1 FOXA2 FOXG1 FOXJ1 FOXN2 FRG2C FRMPD1 FSD1 FUT6
GADL1 GAGE10 GARIN1A GAS2L1 GCGR GDF6 GDF9 GGTLC3 GH2 GJD4 GLT6D1 GLYATL1B GNL2 GREM1 GSC GSTO1 GSTT2B GSTT4 GTF2A1L HAL HAPLN1 HCLS1 HCRTR1 HINT1 HMGB2
HMGN3 HPD HPGDS HPR HRH4 HS3ST3B1 IGFL2 IL5RA IQCF1 IRAG2 ITGAD ITGAE KCND1 KISS1 KL KLHDC1 KRT15 KRT39 LANCL3 LCNL1 LMX1B LOC124906010 LOXL4 MAN2A2 MAP9
MARCKS MEIS1 MFAP4 MICOS10 MLANA MRPL53 MUC1 MYBPC1 MYH6 MYO6 MYOC NCKAP5 NFATC4 NICN1 NIPSNAP3B NKPD1 NTN5 NXPE2 NXPH4 OC90 OCM ODAD1 ODAPH OR10A2 OR10AG1
OR52E4 OR5H2 OR6J1 OR7D2 OTOA OTOS OTP P2RY6 PABPN1 PADI3 PAK5 PCDHB14 PCDHGA3 PELI1 PF4V1 PIM3 PITX2 PLEK2 PNOC PNPLA1 POPDC2 PPP1R14C PRAG1 PRAP1 PRMT7
PROX1 PROZ PRPF39 PRSS21 PRUNE2 PSMA6 PTGES PTS PXK RAB40AL RASSF10 RD3 RGPD1 RGS11 RHBDD2 RHEX RNASEL RPL30 RPS3A RSPH14 RTL5 RTL8A S100Z SASH3 SBK3
SCNN1D SDHAF2 SFTPB SFXN3 SGTB SH2D1B SLC25A34 SLC2A7 SLC30A4 SLC6A12 SLC6A3 SPHK1 SPINK14 SRD5A1 SRGN TAF1L TAL2 TAS2R60 TBPL2 TG THUMPD3 TIE1 TIGD3 TIMM8A TMEM176B
TMEM223 TOMM20 TPST2 TRHR TRIQK TRPC4AP TRPC7 TUBA3D UROC1 USO1 VSIG1 VSTM1 VWF WRAP73 ZFHX3 ZGPAT ZIM2 ZNF230 ZNF283 ZNF43 ZNF436 ZNF705A ZNF843 ZPLD1 ZW10
